# Neural Progenitor Disc1 Interruption GSE71289 1

Organism: Homo sapiens
Source: Enrichr library RNAseq Automatic GEO Signatures Human
Set type: genes differentially expressed between conditions of a GEO RNA-seq study

Up-regulated or higher (250):
NMRAL1, SLC12A8, BAG4, EEIG2, RP5-1059H15.1, RLF, FOXB1, H1-0, GRN, FOXJ3, ING2, CD109, TMBIM1, ZNF597, CTD-2224J9.8, SNIP1, SLC45A4, FBLN2, FBXO6, ARHGAP9, USP9X, CHRM3, ZBTB7B, ALX4, CPNE8,
TMCC3, ZNF799, RPS16, POU6F2, LDHD, PTPRG, DEMA1, MED13L, EFCAB14, PPFIBP2, TMTC1, CTD-3006G17.2, ZNF263, SLC38A8, ZNF350, LINC02693, HTRA3, LRBA, C1orf115, KCNN2, TACR3, KCNIP3, PCK2, CREG1, PLXND1,
SPINT2, ARRDC2, EFHD2, DEPDC7, RHOXF2B, MARCHF11, RCOR1, MOB3C, USP32, MAP3K8, LGALS1, ADAMTS17, CXCL5, BLTP3A, CFAP20DC, BTD, RREB1, TPD52, ASS1, DDIT4L, HTATIP2, SLC38A5, CNNM4, CTD-2554C21.2, SERPINA5,
SERPINH1, ARHGAP10, S1PR5, ATP8B2, ELK1, KDM4C, TAFA4, LYPD3, KCNJ12, KIZ, ASTE1, F8A3, C8orf76, PLCB4, RPP25, PPP2R5A, NR2F2, SAP130, RHOB, SMPD2, RILP, RP11-656G20.1, ASXL2, IL20RB, TDRD7,
ZYG11A, IFITM1, TGFBR2, TMEM265, RASGRP2, EPOR, SNRPA1, PLCB1, C1QL3, DMC1, NMI, RP11-603J24.9, DMRT3, SLC3A2, DCAF12L2, TUBA1C, LY75, KLHL15, CD200R1, DDI2, OSBPL10, CRTAP, SMTNL2, RP11-89K11.1, TRMT1L,
RP11-187C18.3, SRGAP2D, SLC16A2, CEBPB, KDM6A, B3GNT9, RP11-466H18.1, TECR, LAMP3, GLT8D2, SPSB1, RGS22, EPHX1, ARHGAP25, RYR2, NAV2, XCL1, WNT10B, KIF16B, CNFN, CIMIP2B, MORN3, PLS3, SNX25, INHBE,
RP11-468E2.1, PLEKHH3, CREB3L1, ZNF136, SLC44A1, AOX1, TSPYL2, MYO5B, RNF212, WDSUB1, SLC7A3, CCKBR, UBE3D, MST1P2, SIK1, TEC, TUSC1, SIGIRR, CBLB, CSRNP1, PRR13, RP4-613B23.5, MT1F, C1QL1, SLC29A3,
FOXD1, NRBF2, KLF6, ENPP5, PPP1R3B, STOM, ADRA2C, NOMO3, IQSEC2, PFKFB2, TMEM54, IL23A, TNNI3, CRYGN, ATF3, CERS3, RCN3, CHRM2, CTD-2021K4.1, AC006486.9, GM2A, TSPAN33, PLOD1, DDX3X, HSPA6,
NOMO1, NEK7, LRRTM1, LEMD2, MYRFL, PROX1, MYH15, CILP2, SLC7A11, CA9, RP11-844P9.2, GNGT1, DOC2A, SMG1P2, FABP3, ADAMTS20, ERLIN1, BP-21201H5.1, MYC, RECQL, IFI30, DNASE2, EIF5AL1, SPATA8, PLEKHF1,
AARS1, B4GALT4, TFE3, HOOK1, XPOT, DUSP5, NGEF, JADE2, SLC19A2, CLCN1, U2AF1L4, NR4A3, CTBP2P8, FANCE, LTK, IL17RA, AURKC, HYCC1, CARMIL2, CA4, GRID2IP, SFT2D1, MAL, CBX4, SERTAD3

Down-regulated or lower (250):
BCAT1, FAM90A27P, ZIC4, BAX, FBXO22, ZNF485, SPTBN2, EVPL, ZNF572, CALHM5, PTPRZ1, RAB8B, FAM13C, MDM2, KCNN3, CYP4V2, FAM107B, LRRC37A11P, S1PR1, EFCAB12, FAM227B, ENC1, SOX9, UNC13C, CCDC92,
TMSB15A, HHAT, CDKN1A, EEF1A1P29, SNN, HLA-B, SH3RF1, PLXNB2, FDXR, RP11-12A20.6, PCBD2, CNTN2, RP11-104G3.2, SMURF2, MXRA5, ENPP2, SHC3, INSM1, ZNF311, CAPS2, POU3F3, LOXL4, NEK6, ZNF585B, INPP5D,
RP3-417G15.1, CEP85L, FHOD3, SLC7A4, ZNF462, BBC3, RPS19P3, TRIM61, FAM86C1P, ARHGAP28, TNFRSF10D, ARNT2, ASAP2, PXMP4, ZNF713, WASF1, SMS, CALD1, RPL23AP82, ZNF560, PHLDA3, MYCL, DCP1B, RP11-366M4.11, COMT,
CNTNAP3B, LRATD2, SORBS2, TSPAN2, SPATA18, TRIM22, TMEM132A, WASH2P, ZNF559, FGF7, SHROOM3, NTPCR, ZNF285, EIF4A1P4, PRR16, EOMES, INSM2, C17orf75, HSP90AB3P, GADD45A, PLK2, RAI14, GALNT16, ANKRD30B, GSTT1,
ADRB2, EEF1A1P8, TP53I3, TECPR2, TRIM4, RPS27L, MAP3K7CL, LIF, TIGAR, RP11-3L10.2, APBB2, KITLG, EEF1A1P11, ZMAT3, CENPBD2P, RP11-804M7.1, ZNF562, SSXP10, DPYSL5, DTWD1, UGT2B7, CDK14, PSD3, AC000095.9, IER5,
CNTNAP3P2, DDX39B, STK33, BRD9, FOXG1, NPM1P39, RPS27P25, TMEM131L, CDH10, ZNF559-ZNF177, TBXAS1, LAPTM5, EEF1A1P36, RPL7P1, MNS1, COL4A2, PRR3, TP53INP1, GPR149, BRMS1L, PKMP3, HAUS6P3, RABL2A, EDA2R, CNGB1,
DLX2, EEF1A1P4, CTD-2192J16.15, ZNF177, MSL3B, TRPC4, C12orf75, CPA6, OPRM1, CHCHD2, MAP4K4, PRKX, PHLDB1, RPL12P30, INTU, PSMG3, ITGA3, PALLD, VAV2, RBM3, NAV3, VEPH1, PDCL3P5, TNFRSF10B, TMEM178A,
PPM1D, FABP7, SESN1, CRH, FAS, EEF1A1P7, MPDZ, SOX11, ZC3H8, IGSF22, CCND1, TRIB2, DDB2, CEP41, PPIEL, DTD2, F3, MAGED4, RXYLT1, STXBP6, HS6ST2, TSPAN11, AEN, ALKAL1, DRAM1,
RPL23AP7, SLC18A1, SACS, CTC-360J11.4, EMX2, COL11A1, PPIP5K2, EEF1A1P14, USP3, RP11-1021N1.1, MSRB3, DDAH1, RP11-463O9.1, EEF1A1P24, DNAH5, CTC-325H20.7, MMP7, RP11-364L4.1, RPL7AP11, TNNI3K, TYMS, NDUFAF8, ZNF583, NTN4, CXCL11,
RP11-673D15.9, IFNAR2, POLH, EIF4A1P2, EIF4A1P10, SNX18P26, CDH4, SOX1, ZNF69, EPM2AIP1, ZNF619, COL8A1, B3GALT1, PTCHD4, DUX4L50, RP11-3L10.3, CREB5, RP11-849F2.7, METTL8, DUSP18, MRPL48, EPHA2, SMIM11B, ID4, SERF1A

Study: GSE71289
